Set: Balsalazide (sodium hydrate)_SNU-1
Species: Homo sapiens
Database: Harmonizome dataset Tahoe Therapeutics Tahoe 100M Perturbation Atlas
Description: Balsalazide (sodium hydrate) perturbation in SNU-1 cell line (Tahoe Therapeutics)
Set type: drug perturbation
Association: gene-drug perturbation associations by differential expression of gene following drug perturbation
Measurement: gene expression by RNA-seq

Increased expression (100):
TJP1 PDE4D ZEB1 DSCAM VCL RTN4 NCEH1 PDGFC TMSB4X ITGB1 EZR GOLGA4 MINDY2 RBM39 EEF1A1 ZFAND3 SAMD4A EGFR UBR5 EML4 ZNF608 ZNF292 DYRK1A KMT2E NCKAP1
ADAM10 EXT1 SSBP2 RHOA KDM3A QKI OGA STRN3 HDAC9 MED13 WAC PYGB EEF2 CD55 BIRC6 CRIM1 NAMPT ZFC3H1 PRRC2C SREBF2 ARID1A TXNRD1 TBL1XR1 CHD1 SPTAN1
HSPA8 OGT CCNL1 CDC73 PAN3 CAMTA1 BRWD1 YAP1 SMG1 MEF2A NCOA3 ROCK1 PDZD8 CAMSAP2 FXR1 JMJD1C CTNNA1 EP300 NBAS ADAM9 UBC ARL15 SLC7A11 TOP2B NFAT5
MACF1 MYH9 CNOT2 PDS5B COG5 PPP2R2A ERO1A CDC42BPA RB1CC1 UBE2H ATP9B KIAA0232 KMT2C AKAP9 SMG7 PPP1CB SNX9 RHEB PHC3 TCF12 FOXP1 HDLBP SYNCRIP HEG1 MARS1

Decreased expression (100):
- GAPDH (glyceraldehyde-3-phosphate dehydrogenase)
- PTMA (prothymosin alpha)
- CPED1 (cadherin like and PC-esterase domain containing 1)
- BMP10 (bone morphogenetic protein 10)
- B3GALT1 (beta-1,3-galactosyltransferase 1)
- RBMS3 (RNA binding motif single stranded interacting protein 3)
- PDE4B (phosphodiesterase 4B)
- IMMP2L (inner mitochondrial membrane peptidase subunit 2)
- RPS6 (ribosomal protein S6)
- CACNB4 (calcium voltage-gated channel auxiliary subunit beta 4)
- INPP4B (inositol polyphosphate-4-phosphatase type II B)
- AHNAK (AHNAK nucleoprotein)
- TM4SF1 (transmembrane 4 L six family member 1)
- SDK1 (sidekick cell adhesion molecule 1)
- CCND1 (cyclin D1)
- NPAS2 (neuronal PAS domain protein 2)
- RPS8 (ribosomal protein S8)
- SLC1A3 (solute carrier family 1 member 3)
- TPT1 (tumor protein, translationally-controlled 1)
- RFC3 (replication factor C subunit 3)
- PRELID2 (PRELI domain containing 2)
- DIAPH3 (diaphanous related formin 3)
- AGAP1 (ArfGAP with GTPase domain, ankyrin repeat and PH domain 1)
- TTC28 (tetratricopeptide repeat domain 28)
- TOP2A (DNA topoisomerase II alpha)
- RPLP1 (ribosomal protein lateral stalk subunit P1)
- GBE1 (1,4-alpha-glucan branching enzyme 1)
- TNFRSF11B (TNF receptor superfamily member 11b)
- RRBP1 (ribosome binding protein 1)
- MKI67 (marker of proliferation Ki-67)
- CAMK1D (calcium/calmodulin dependent protein kinase ID)
- CENPF (centromere protein F)
- RPL12 (ribosomal protein L12)
- FHIT (fragile histidine triad diadenosine triphosphatase)
- RPS19 (ribosomal protein S19)
- RPLP0 (ribosomal protein lateral stalk subunit P0)
- GSE1 (Gse1 coiled-coil protein)
- RPLP2 (ribosomal protein lateral stalk subunit P2)
- DLG1 (discs large MAGUK scaffold protein 1)
- HJURP (Holliday junction recognition protein)
- SCD (stearoyl-CoA desaturase)
- RPL31 (ribosomal protein L31)
- UNC13A (unc-13 homolog A)
- NUCKS1 (nuclear casein kinase and cyclin dependent kinase substrate 1)
- ENO1 (enolase 1)
- RPL23 (ribosomal protein L23)
- GLI3 (GLI family zinc finger 3)
- CALM2 (calmodulin 2)
- MACROD2 (mono-ADP ribosylhydrolase 2)
- NAP1L1 (nucleosome assembly protein 1 like 1)
- RPS13 (ribosomal protein S13)
- SMC4 (structural maintenance of chromosomes 4)
- RPL8 (ribosomal protein L8)
- RPL9 (ribosomal protein L9)
- RPS3 (ribosomal protein S3)
- RPS23 (ribosomal protein S23)
- NBEA (neurobeachin)
- SLC5A3 (solute carrier family 5 member 3)
- CENPE (centromere protein E)
- RPL36 (ribosomal protein L36)
- S100A9 (S100 calcium binding protein A9)
- ASPH (aspartate beta-hydroxylase)
- ATRX (ATRX chromatin remodeler)
- CAMKMT (calmodulin-lysine N-methyltransferase)
- RPL34 (ribosomal protein L34)
- MEIS2 (Meis homeobox 2)
- ZNF438 (zinc finger protein 438)
- DIAPH2 (diaphanous related formin 2)
- CITED2 (Cbp/p300 interacting transactivator with ED-rich tail 2)
- TMSB10 (thymosin beta 10)
- PATJ (PATJ crumbs cell polarity complex component)
- RPL26 (ribosomal protein L26)
- RBFOX2 (RNA binding fox-1 homolog 2)
- PDE7B (phosphodiesterase 7B)
- TAS2R14 (taste 2 receptor member 14)
- GPHN (gephyrin)
- NEBL (nebulette)
- RPL19 (ribosomal protein L19)
- PFN1 (profilin 1)
- ARL6IP1 (ARL6 interacting reticulophagy regulator 1)
- RPL37 (ribosomal protein L37)
- RPS21 (ribosomal protein S21)
- RPS25 (ribosomal protein S25)
- ARL4C (ARF like GTPase 4C)
- COMMD10 (COMM domain containing 10)
- MTHFD1L (methylenetetrahydrofolate dehydrogenase (NADP+ dependent) 1 like)
- NOP56 (NOP56 ribonucleoprotein)
- PTPRG (protein tyrosine phosphatase receptor type G)
- RPS12 (ribosomal protein S12)
- RPL35A (ribosomal protein L35a)
- NAV2 (neuron navigator 2)
- RPL28 (ribosomal protein L28)
- FUS (FUS DNA/RNA binding protein)
- CSE1L (chromosome segregation 1 like)
- RPL37A (ribosomal protein L37a)
- TUBB4B (tubulin beta 4B class IVb)
- GALNT10 (polypeptide N-acetylgalactosaminyltransferase 10)
- RPL32 (ribosomal protein L32)
- PRH1 (proline rich protein HaeIII subfamily 1)
- AEBP2 (AE binding protein 2)
